Organism: Homo sapiens
Source: Harmonizome dataset CMAP Signatures of Differentially Expressed Genes for Small Molecules
Set type: small molecule perturbation
Association: gene-small molecule associations by differential expression of gene following small molecule perturbation
Measurement: gene expression by microarray

Increased expression (97):
- CAMTA1 (calmodulin binding transcription activator 1)
- HOXD13 (homeobox D13)
- ZFP36L1 (ZFP36 like 1 zinc finger CCCH-type)
- CLCA2 (chloride channel accessory 2)
- TRIM31 (tripartite motif containing 31)
- GNRH1 (gonadotropin releasing hormone 1)
- CKM (creatine kinase, M-type)
- PRDM9 (PR/SET domain 9)
- PCSK6 (proprotein convertase subtilisin/kexin type 6)
- MTMR8 (myotubularin related protein 8)
- SLC17A4 (solute carrier family 17 member 4)
- CDHR5 (cadherin related family member 5)
- NIPAL3 (NIPA like domain containing 3)
- TTLL1 (TTL family tubulin polyglutamylase complex subunit L1)
- APOE (apolipoprotein E)
- P2RX7 (purinergic receptor P2X 7)
- DEFB4A (defensin beta 4A)
- ABAT (4-aminobutyrate aminotransferase)
- TMPRSS4 (transmembrane serine protease 4)
- TK2 (thymidine kinase 2)
- ITGB7 (integrin subunit beta 7)
- SLC13A4 (solute carrier family 13 member 4)
- SIGLEC8 (sialic acid binding Ig like lectin 8)
- EPHA7 (EPH receptor A7)
- CFTR (CF transmembrane conductance regulator)
- KCNC1 (potassium voltage-gated channel subfamily C member 1)
- DUSP1 (dual specificity phosphatase 1)
- HTR5A (5-hydroxytryptamine receptor 5A)
- BTG2 (BTG anti-proliferation factor 2)
- TNFSF10 (TNF superfamily member 10)
- MAN1C1 (mannosidase alpha class 1C member 1)
- BHLHE40 (basic helix-loop-helix family member e40)
- KLF6 (KLF transcription factor 6)
- TPM2 (tropomyosin 2)
- PSMB1 (proteasome 20S subunit beta 1)
- IL1RN (interleukin 1 receptor antagonist)
- PRB4 (proline rich protein BstNI subfamily 4)
- SNED1 (sushi, nidogen and EGF like domains 1)
- RFPL1 (ret finger protein like 1)
- ABL2 (ABL proto-oncogene 2, non-receptor tyrosine kinase)
- CEACAM1 (CEA cell adhesion molecule 1)
- DRP2 (dystrophin related protein 2)
- ST14 (ST14 transmembrane serine protease matriptase)
- ESR1 (estrogen receptor 1)
- CSDC2 (cold shock domain containing C2)
- KRT17 (keratin 17)
- MYT1 (myelin transcription factor 1)
- NRXN2 (neurexin 2)
- LSAMP (limbic system associated membrane protein)
- ACRV1 (acrosomal vesicle protein 1)
- CASS4 (Cas scaffold protein family member 4)
- REPS1 (RALBP1 associated Eps domain containing 1)
- EMILIN1 (elastin microfibril interfacer 1)
- FGA (fibrinogen alpha chain)
- KRT16 (keratin 16)
- CYP2U1 (cytochrome P450 family 2 subfamily U member 1)
- CHGA (chromogranin A)
- NTRK3 (neurotrophic receptor tyrosine kinase 3)
- MYO1B (myosin IB)
- IGSF1 (immunoglobulin superfamily member 1)
- IL21 (interleukin 21)
- HRG (histidine rich glycoprotein)
- WIPF1 (WAS/WASL interacting protein family member 1)
- IGFALS (insulin like growth factor binding protein acid labile subunit)
- KCNQ1 (potassium voltage-gated channel subfamily Q member 1)
- TNFAIP3 (TNF alpha induced protein 3)
- EDRF1 (erythroid differentiation regulatory factor 1)
- STK3 (serine/threonine kinase 3)
- EDN3 (endothelin 3)
- FRS2 (fibroblast growth factor receptor substrate 2)
- ART4 (ADP-ribosyltransferase 4 (inactive) (Dombrock blood group))
- NECAB2 (N-terminal EF-hand calcium binding protein 2)
- FOXP3 (forkhead box P3)
- OTOF (otoferlin)
- CCL23 (C-C motif chemokine ligand 23)
- EDA (ectodysplasin A)
- PRDM14 (PR/SET domain 14)
- C1orf54 (chromosome 1 open reading frame 54)
- MYCNOS (MYCN opposite strand)
- ZNF814 (zinc finger protein 814)
- ABCC9 (ATP binding cassette subfamily C member 9)
- INS (insulin)
- ST8SIA5 (ST8 alpha-N-acetyl-neuraminide alpha-2,8-sialyltransferase 5)
- AGXT (alanine--glyoxylate aminotransferase)
- SLC30A1 (solute carrier family 30 member 1)
- FGF6 (fibroblast growth factor 6)
- SLC6A11 (solute carrier family 6 member 11)
- SERPINA10 (serpin family A member 10)
- RCE1 (Ras converting CAAX endopeptidase 1)
- TAF9B (TATA-box binding protein associated factor 9b)
- LILRA1 (leukocyte immunoglobulin like receptor A1)
- NME8 (NME/NM23 family member 8)
- LAIR1 (leukocyte associated immunoglobulin like receptor 1)
- PPP4R4 (protein phosphatase 4 regulatory subunit 4)
- CDKL1 (cyclin dependent kinase like 1)
- IFNA6 (interferon alpha 6)
- APBB2 (amyloid beta precursor protein binding family B member 2)

Decreased expression (100):
- ABCA7 (ATP binding cassette subfamily A member 7)
- ADCY6 (adenylate cyclase 6)
- ANKRA2 (ankyrin repeat family A member 2)
- ANP32A-IT1 (ANP32A intronic transcript 1)
- AP1AR (adaptor related protein complex 1 associated regulatory protein)
- ARHGAP11A (Rho GTPase activating protein 11A)
- ARHGAP45 (Rho GTPase activating protein 45)
- ARL14 (ARF like GTPase 14)
- ASPSCR1 (ASPSCR1 tether for SLC2A4, UBX domain containing)
- BGLAP (bone gamma-carboxyglutamate protein)
- CAND2 (cullin associated and neddylation dissociated 2 (putative))
- CARD8 (caspase recruitment domain family member 8)
- CATSPERZ (catsper channel auxiliary subunit zeta)
- CCS (copper chaperone for superoxide dismutase)
- CDADC1 (cytidine and dCMP deaminase domain containing 1)
- CDK3 (cyclin dependent kinase 3)
- CISH (cytokine inducible SH2 containing protein)
- CRYBB2P1 (crystallin beta B2 pseudogene 1)
- CUZD1 (CUB and zona pellucida like domains 1)
- CXADR (CXADR cell adhesion molecule)
- DCAF4 (DDB1 and CUL4 associated factor 4)
- DGCR11 (DiGeorge syndrome critical region gene 11)
- DHODH (dihydroorotate dehydrogenase (quinone))
- DIP2A (DIP2 acetate--CoA ligase A)
- DIPK1A (divergent protein kinase domain 1A)
- DNA2 (DNA replication helicase/nuclease 2)
- EFNA3 (ephrin A3)
- EPHB3 (EPH receptor B3)
- EPM2AIP1 (EPM2A interacting protein 1)
- ERAP2 (endoplasmic reticulum aminopeptidase 2)
- GDAP1 (ganglioside induced differentiation associated protein 1)
- GLDC (glycine decarboxylase)
- GMEB1 (glucocorticoid modulatory element binding protein 1)
- GPALPP1 (GPALPP motifs containing 1)
- GPR4 (G protein-coupled receptor 4)
- GPRASP1 (G protein-coupled receptor associated sorting protein 1)
- GSAP (gamma-secretase activating protein)
- H2AC17 (H2A clustered histone 17)
- H4C5 (H4 clustered histone 5)
- HOXA5 (homeobox A5)
- HSPA2 (heat shock protein family A (Hsp70) member 2)
- HYMAI (hydatidiform mole associated and imprinted)
- IFI35 (interferon induced protein 35)
- INCENP (inner centromere protein)
- ISL1 (ISL LIM homeobox 1)
- ITPKB (inositol-trisphosphate 3-kinase B)
- JCAD (junctional cadherin 5 associated)
- KATNBL1 (katanin regulatory subunit B1 like 1)
- LIG4 (DNA ligase 4)
- LPAR6 (lysophosphatidic acid receptor 6)
- LRRC37A4P (leucine rich repeat containing 37 member A4, pseudogene)
- MBTPS2 (membrane bound transcription factor peptidase, site 2)
- METTL25B (methyltransferase like 25B)
- MPP3 (MAGUK p55 scaffold protein 3)
- NDP (norrin cystine knot growth factor NDP)
- NEIL3 (nei like DNA glycosylase 3)
- NFKBIL1 (NFKB inhibitor like 1)
- NOD1 (nucleotide binding oligomerization domain containing 1)
- NR1H3 (nuclear receptor subfamily 1 group H member 3)
- OPA3 (outer mitochondrial membrane lipid metabolism regulator OPA3)
- OTUB2 (OTU deubiquitinase, ubiquitin aldehyde binding 2)
- PAK6 (p21 (RAC1) activated kinase 6)
- PARD6A (par-6 family cell polarity regulator alpha)
- PCOLCE (procollagen C-endopeptidase enhancer)
- PLA2G4A (phospholipase A2 group IVA)
- PLA2G7 (phospholipase A2 group VII)
- PLCD1 (phospholipase C delta 1)
- PLEKHO1 (pleckstrin homology domain containing O1)
- PLPPR4 (phospholipid phosphatase related 4)
- POLR1B (RNA polymerase I subunit B)
- POLR1F (RNA polymerase I subunit F)
- POLR1HASP (POLR1H antisense, pseudogene)
- PPP1R9A (protein phosphatase 1 regulatory subunit 9A)
- PPP4R3B (protein phosphatase 4 regulatory subunit 3B)
- PRKAA2 (protein kinase AMP-activated catalytic subunit alpha 2)
- PTCD2 (pentatricopeptide repeat domain 2)
- PTGS2 (prostaglandin-endoperoxide synthase 2)
- RIN1 (Ras and Rab interactor 1)
- RPL23AP32 (ribosomal protein L23a pseudogene 32)
- RTL10 (retrotransposon Gag like 10)
- SALL2 (spalt like transcription factor 2)
- SGMS1 (sphingomyelin synthase 1)
- SLC1A3 (solute carrier family 1 member 3)
- SLC35F6 (solute carrier family 35 member F6)
- SPEG (striated muscle enriched protein kinase)
- THBS3 (thrombospondin 3)
- TMEM168 (transmembrane protein 168)
- TPST1 (tyrosylprotein sulfotransferase 1)
- TXLNG (taxilin gamma)
- USP27X (ubiquitin specific peptidase 27 X-linked)
- ZCCHC2 (zinc finger CCHC-type containing 2)
- ZNF189 (zinc finger protein 189)
- ZNF200 (zinc finger protein 200)
- ZNF254 (zinc finger protein 254)
- ZNF286A (zinc finger protein 286A)
- ZNF33B (zinc finger protein 33B)
- ZNF37BP (zinc finger protein 37B, pseudogene)
- ZNF552 (zinc finger protein 552)
- ZNF606 (zinc finger protein 606)
- ZNF696 (zinc finger protein 696)

Gene list: primaquine-4263
